Set: A549 CEP-33779 100NM 24H
Species: Homo sapiens
Database: Enrichr library Sciplex Drug Perturbation Signatures 2025
Set type: genes differentially expressed after treatment with a drug or compound
Resource: https://jaspar.elixir.no/

Up-regulated or higher (500):
ABCB8, ABCC1, ACLY, ADGRL2, ADNP, AGGF1, AGR2, AHCTF1, AHNAK2, AKAP13, AKR1B10, AKR1C2, ALDH1A1, ALDH3A1, ALDH3A2, ALDH3B1, ANKRD52, ANXA2, ANXA4, AOPEP, AP2B1, AP3D1, APLP2, APPBP2, ARHGAP11B,
ARHGAP35, ARHGDIA, ARHGEF11, ARPC1B, ASPH, ASPM, ATAD2B, ATL3, ATP1A4, ATP1B1, ATP2B1, ATP5ME, ATP6V1E2, ATXN10, B4GALNT1, BAG4, BBX, BCAS3, BLTP3B, BMPR2, BMS1, BPTF, BSG, BTBD2, BTBD7,
BTRC, BUD23, CALM1, CAND1, CARD8, CBFA2T2, CBX5, CCDC137, CCT3, CD63, CD81, CDC25B, CDH17, CEACAM6, CENPF, CENPK, CENPO, CENPP, CEP192, CEP350, CGAS, CGGBP1, CHAF1A, CHSY1, CLDN2,
CLN6, CLPTM1, CLTC, CLU, CNOT6L, COL4A4, COQ5, COXFA4, CPLANE1, CRYBG3, CSTB, CTCF, CTDSPL, CTSD, CUEDC1, CUL5, CYB5R3, CYCS, DAND5, DAZAP1, DBI, DCBLD2, DCLK2, DCTN4, DDX27,
DEK, DENND2B, DENR, DHCR24, DHTKD1, DHX15, DHX32, DIAPH3, DNAJB1, DNAJC16, DNAJC24, DNAJC5, DNAL1, DPP8, DPY19L1, DSCAM, DSPP, DST, DTL, DYNC1H1, DYNC1LI2, ECHDC1, EEF1A1, EGLN1, EIF2S3,
EIF3A, EIF4B, EIF4E, EIF4G2, ELP4, EMP2, ENAH, ENO1, EPB41L1, EPC1, ERC2, EYA4, EZH2, FADS2, FANCI, FAR1, FAT1, FBL, FKBP10, FNBP1, FTH1, FTL, FXYD5, G3BP1, GANAB,
GFOD1, GGNBP2, GINM1, GLG1, GLIS3, GNPDA1, GPAA1, GPC1, GPD2, GPRC5A, GPX2, GSR, GSTP1, HACD3, HDAC1, HDAC8, HDLBP, HECTD1, HFE, HIVEP1, HLA-A, HNF1A, HNRNPA0, HNRNPU, HSD17B12,
HSP90AA1, HSP90B1, HSPB1, HSPBP1, HUWE1, IARS2, IFT43, IFT81, IFT88, IGF2BP1, IGF2BP3, IL17RA, IL18, INTS9, IREB2, IRF2BP2, ITFG1, ITGA6, ITGAV, ITGB1, IWS1, JAK1, JOSD1, JUP, KATNIP,
KBTBD2, KDELR1, KIAA0319, KIAA1217, KIF11, KIF1B, KIF2A, KMT2E, KPNB1, KRT18, KRT7, KRT8, KTN1, L2HGDH, LARGE1, LASP1, LBR, LCMT1, LCOR, LIN9, LITAF, LIX1L, LMF2, LOC112694756, LRP6,
LSM2, LUC7L3, MAP2K5, MAP3K21, MAP4, MAPK14, MARK3, MAST2, MASTL, MBNL1, MBOAT7, MCM4, MCM6, MED13L, MED27, MED29, MEIS2, MELK, MGAT5, MKI67, MLEC, MORC4, MPDU1, MPZL1, MRPL13,
MRPL30, MRPL4, MRPS35, MRTFA, MTMR14, MTR, MUSK, NAA15, NAMPT, NAP1L1, NASP, NCAPD2, NCEH1, NDUFB9, NDUFS1, NDUFS6, NDUFS8, NEDD4, NFATC3, NHLRC2, NHSL3, NONO, NOP53, NOP56, NOTCH3,
NOVA1, NPEPPS, NRCAM, NT5C3A, NTRK3, NUCKS1, NUMA1, NUP155, NUSAP1, OPN3, ORC3, ORC5, OSBPL10, P3H1, P4HB, PCNP, PCNX4, PCSK5, PCYOX1, PDCD10, PDE4D, PDIA4, PDS5B, PFDN5, PFN1,
PHACTR4, PHGDH, PIK3C2A, PIR, PITPNC1, PKM, PLP2, PLPPR1, PLSCR4, PMEPA1, PMS2, PNKP, POLK, PON2, POU2F1, PPA1, PPIP5K1, PPP2R5C, PRDX1, PRKAG2, PRKCI, PRKRIP1, PRR11, PRRC2C, PRTFDC1,
PSME4, PTBP3, PTGES2, PTGES3, PTMA, PTMS, PTP4A2, PTPN21, PTRH2, PUS7, R3HDM1, RAB10, RAB33B, RBL1, RBM6, RCOR3, REEP5, REV3L, RIC8B, RNF24, RNF43, RPL15, RPL18, RPL23A, RPL26,
RPL27A, RPL37A, RPL7A, RPLP0, RPLP1, RPLP2, RPRD2, RPS17, RPS2, RPS20, RPS21, RPS23, RPS4X, RPS6KA3, RPSA, RRBP1, RREB1, RRM1, RRM2, RTF2, RTN3, RTN4, S100A10, S100A6, SAV1,
SBNO1, SCD, SDC1, SEC61A1, SEC62, SENP6, SERINC1, SET, SFTPA2, SH3KBP1, SH3RF1, SH3RF2, SHCBP1, SHLD2, SIN3A, SKAP2, SLC12A2, SLC1A5, SLC25A3, SLC25A43, SLC30A7, SLC30A9, SLC35B4, SLC35F3, SLC38A1,
SLC39A10, SLC39A9, SLC45A4, SLC7A5, SLC7A7, SLCO3A1, SLF1, SLIT3, SLMAP, SLU7, SMAD6, SMARCA4, SMC4, SMG9, SNRNP70, SORT1, SPTBN1, SPTLC1, SSH2, ST3GAL5, ST8SIA4, STK32B, STK39, SUCO, SUPT3H,
SYMPK, SYNE2, SYNGR2, SYT1, TAF15, TAX1BP1, TBC1D14, TBCEL, TEAD1, TGOLN2, THRAP3, TJP1, TK1, TKT, TLK1, TM4SF1, TM4SF4, TMBIM6, TMCC1, TMED8, TMEM131, TMEM167A, TMEM223, TMPO, TMSB4X,
TNKS2, TNPO3, TPI1, TPM3, TPR, TPT1, TRAM1, TRERF1, TRIP11, TRIP12, TRMT112, TRPC4AP, TTC6, TUBB, TUBB4B, TUFM, TXN2, TXNRD1, UBB, UBE2H, UBE2M, UBE2R2, UBE2Z, UBL4A, UBXN2A,
UIMC1, UNKL, USP47, VCP, VGLL4, VIM, WAPL, WDR72, WDR73, WNT7B, XPA, XRCC6, YAF2, YEATS2, YLPM1, YY1, ZBTB2, ZBTB35, ZDHHC17, ZMIZ1, ZMYM2, ZNF43, ZNF496, ZNF652, ZNF787

Down-regulated or lower (500):
CABIN1, USP3, ASXL1, HIF1A, VPS54, RHBDF2, SLC4A7, DENND4C, ABCC2, ABCC4, AARS1, PTK2, CACNA1D, PIKFYVE, TFCP2, PDE3A, MINK1, ZFR, DENND4A, TTC28, SUMF1, NBEA, PRTG, MYO9A, THSD7A,
EVA1C, MAPK6, PLIN3, PCNX2, PAPPA, HIP1, INPP4B, GPC6, KDM3A, IGF1R, PLEC, DOCK7, TMED3, GSE1, NINL, TRMT61B, PRKDC, USP34, ANKIB1, ARHGEF3, ERO1A, CYTH3, WWOX, SH3D19, KMT2C,
TULP3, SLC38A2, KPNA6, MACF1, STK24, RBPMS, RHPN2, CAMK2N1, LGR4, PDE8A, RSRC1, WDR35, MLLT3, SLC9A7, STOX2, ROCK2, PTPRM, SENP5, APP, PDPR, PTPRK, NR4A1, SRSF4, BAIAP2L1, TPM2,
RIN2, MLLT10, AP2A2, SLC25A37, EXO1, DOCK5, PLEKHA7, POLG2, ADAM17, CNTNAP3B, ZXDC, AKT3, BIRC6, CDC42BPA, PARD3B, RAB11FIP3, AK1, XIAP, MYO1D, HSPA9, SRP54, AKAP10, ZFYVE16, RAB1A, TIMP1,
FYCO1, DDX6, GCNT3, AUTS2, COBL, ZNF566, FLNB, FGB, ZMYM4, KCMF1, SFXN5, RBM47, SMAD2, DMXL2, TUBA1B, IFT140, SEPTIN9, TAOK3, ATG7, ERC1, RNF115, PIBF1, EHBP1, NUP160, BICD1,
RHBDD1, CALD1, SIPA1L3, RBM19, PIGU, RBM20, DGKH, CSNK2A2, C1RL, NFIA, TAF3, TCERG1, UBE2Q2, MFF, CELF1, SPPL3, USP53, LDHA, MTERF4, SPIRE1, MPHOSPH9, KLHL22, DGUOK, PTPN12, VPS13A,
B4GALT1, ESYT2, STAT3, PABPC1, TRAPPC12, TGFBI, GART, GOLGB1, NFAT5, ZSWIM6, OSGIN2, ABLIM1, RAP1GDS1, NCOA6, TRA2A, ANK3, KIAA1671, CLASP2, CLIP4, DNMT3A, PDE10A, SEMA3C, NFE2L2, OSBPL3, CLN8,
RBM33, RNF145, CHD7, LDHB, SERPINA2, EIF4G3, NR3C1, ABHD12, HSD17B14, TMTC2, C5, UBE2E2, FCHSD2, ATRX, VPS35L, DENND1A, RNF213, SETD5, FBXO11, RFX3, MTREX, CNKSR3, PHLPP1, MUC5B, CRTC3,
DRC8, CAMKMT, KIFC3, ILRUN, CP, FN1, CHD1L, ARTN, DHRS3, EFR3A, NIPBL, CRIM1, KLF13, PRAG1, ABTB2, LRMDA, ZBTB20, RIOK3, RAPH1, NRP1, UBXN4, ABCC5, PAQR5, PTP4A1, FHIT,
GPR135, GNAQ, JMJD1C, MYO1E, COG7, GALNT10, FGD6, NEDD4L, NSD1, SFPQ, TAOK1, CAPZB, CDK13, NLN, ZFAND6, DHX8, ACTG1, COP1, APBB2, MORF4L1, SINHCAF, THRB, PIAS1, CDC27, SELENOS,
BRD4, POTEF, TANGO6, ARHGEF2, SQSTM1, HNRNPD, UBR3, PBRM1, ADAM9, SETX, BCAP31, CHCHD2, SYNE1, ZCCHC7, ATXN1, ZNF121, IQCB1, DNM2, IDE, GXYLT1, OSBPL9, B4GALT5, CUX1, ARL15, HELZ,
PDZD8, GPATCH2L, RALGAPA1, SH3PXD2A, NPAS2, CA12, UTP20, MIA2, SMIM44, ZNF3, SERF2, TMEM50A, SLC27A2, TANC2, RPS9, DOCK8, NCOA3, NRG1, SPOP, ACTN4, ABCC3, MAPK1IP1L, SHISA5, TTC19, SHLD1,
CYRIB, SCAF11, CD151, WWC1, KRT81, NCOR1, MPG, SAMD4A, FILIP1, PARD3, PRKCA, SMAD3, BCLAF1, ZNF236, FBXL17, GOLM1, TNRC6B, SPIDR, CSGALNACT1, KLHDC4, FOXP1, RSF1, DIP2C, PPP1R12A, YIPF4,
SERPINE1, TENT4A, GTF3C2, FAM133B, LDLR, RNF19A, PPARG, UBTF, ANKH, SKP1, TFPI, TET3, CLSTN1, MBD4, BCL6, MED14, PPP3CA, DZIP1, BRAF, MISP, CCSER2, ZNF331, LHFPL2, WASF2, HSPD1,
KAT6B, ZMYM1, HECTD4, XRN2, TNS3, HYOU1, EZR, DDX46, NUMBL, MTDH, PDE7A, WIPI1, FBXW7, DUSP4, PLA2G4A, PUM2, SPATS2, DDX42, PREPL, TUSC3, CHD9, STX8, SNX27, NR2C1, GBE1,
ARRB1, ABL1, DNAH14, LPGAT1, RPL28, PLD3, CDC42BPB, PRIM2, AHI1, CNTNAP3, WDPCP, SETD2, UBASH3B, CCNI, CEP55, WDR36, PTPRJ, SMYD3, SCO1, OPHN1, QRICH1, PTGR1, CACNA2D1, PCDH9, LGALS12,
RPS29, ZNF146, KDM5B, CCDC14, GULP1, SELENOF, GPR39, SLTM, MTCH2, GRIN2D, NUMB, TASOR, SON, ERN1, HM13, THSD4, RPS18, TLK2, RERE, FOXO1, EWSR1, SLC6A6, EPS8, MCU, KYNU,
EGFR, MDM2, HNRNPK, ARHGEF28, PTPN4, LRBA, PDIA6, THOC2, GCLM, PTCD3, ARHGAP5, MGLL, CNPY2, CLYBL, TOP6BL, PER2, DSTN, YWHAQ, CEP78, TOPBP1, MYL6, NOP58, ZNRF3, AKR1C1, ATXN3,
ANKRD44, SHANK2, JPT1, TNFRSF10D, PLEKHA5, CNTN1, IGSF1, SCFD1, YTHDF3, YWHAG, TSPAN14, ASH1L, RC3H1, OSMR, FAF1, MUC5AC, SMARCC1, DDAH1, MAML3, ATE1, TAB2, NCKAP1, CYP24A1, CMIP, GPRIN3,
ACSL3, PHF21A, MAP4K4, MAGI2, WDR59, PPP1R9A, ANKRD11, PCBP2, EFNA5, FRMD3, ITPR2, PDZD2, GPCPD1, CYB5B, SLC25A13, ROBO1, CDYL, NRAS, ZNF367, MCPH1, MYH9, LONP2, SLC39A11, NSMCE2, BCL2L1
